Organism: Homo sapiens
Source: Enrichr library RNAseq Automatic GEO Signatures Human
Set type: genes differentially expressed between conditions of a GEO RNA-seq study

Up-regulated or higher (250):
ADCK2, AKR1B1, AKT1, ALG9, AMZ2, ANAPC13, ANAPC15, ANGPTL1, ARF3, ARF4, ARL2BP, ARL8B, ATG4B, ATP5IF1, ATP5MC3, ATP5MG, ATP5MK, ATP6V0B, ATP6V0D1, ATP6V0E2, ATP6V1D, ATP6V1G1, ATXN1L, AUP1, BABAM1,
BABAM2, BAG1, BORCS7, BSCL2, BUD31, C11orf58, C12orf57, C1orf122, CAMK1, CARS2, CCNQ, CD2BP2, CDK4, CEP55, CFAP36, CFAP68, CHCHD2, CHLSN, CHMP4A, CHPT1, CLIC1, CLN3, CLTA, COMMD9, COPS5,
COPS6, COX8A, CPNE3, CREBL2, CUTA, CYB561A3, DDX56, DVL3, DYNC1I2, EEF1B2, EEF1B2P6, EFR3A, EIF2B4, EIF3L, EMC7, ESD, FAABTP, FAM91A1, FASTK, FAU, FBXL3, FTH1, GABARAP, GDAP1, GHITM,
GLA, GLMN, GNPAT, GPR137, GPS2, H2AX, HDAC6, HINT1, HINT2, HRAS, HSPA9, INA, ITGA7, JOSD2, JPT1, KCTD9, KLHL42, KLKB1, KRTCAP2, LANCL2, LGALS7B, MCRIP1, MEX3B, MLLT11, MPDU1,
MRPL1, MRPL11, MRPL15, MRPS11, MRPS21, MSL3, MT-ATP6, MT-ATP8, MT-CO1, MT-CO2, MT-CO3, MT-ND1, MT-ND2, MT-ND5, MT-ND6, MTATP6P1, MTRNR2L6, MZT2A, MZT2B, NCOA5, NDUFA11, NDUFA9, NDUFB10, NDUFB2, NDUFB8,
NIPSNAP3A, NME7, NOL12, NSMAF, NT5C3B, ODC1, OLA1, OSGIN2, OVCA2, PANK1, PDF, PGLS, PHC2, PKIA, POLDIP2, POLR3C, PPIH, PPP1R11, PRDX5, PRSS16, PRXL2A, PSMA1, PSMA3, PSMA4, PSMA6,
PSMA7, PSMC1, PSME3IP1, PSMF1, R3HCC1, RAB5IF, RBM4B, RER1, RNASEH2B, RNF139, RNF185, RNF216P1, RP11-514P8.7, RP11-80H5.5, RP11-8H2.1, RPL14, RPL23, RPL26, RPL36A, RPP21, RPS17, RPS21, RPS3A, RPS5, RPS6,
RPS7, RRAGC, RTRAF, RWDD1, SAC3D1, SBDSP1, SCCPDH, SEC11A, SEC11C, SFXN4, SHANK3, SIVA1, SLC16A9, SLC38A9, SMAD5, SNF8, SNX15, SNX7, SOCS2, SOCS4, SPNS1, SRI, SRP14, SRSF8, STAMBP,
STIMATE, STMN3, SUCLG1, SUPT3H, SUPT4H1, SURF1, SYF2, TCP1, TEX261, TFDP1, TLNRD1, TMEM109, TMEM132A, TMEM14B, TMEM198, TMEM222, TMEM41A, TMEM70, TNPO1, TP53RK, TPGS2, TRIAP1, TSPAN17, TSPAN6, TXNL1,
TYMS, UBE2D4, UBE2J1, UBFD1, UFD1, UHMK1, UQCRC1, URM1, VDAC2, VPS26A, VPS29, VPS36, WASHC3, WDR45, WDR73, WSB1, XPA, YKT6, ZACN, ZDHHC16, ZMIZ2, ZNF428, ZNF511, ZNF622, ZNF689

Down-regulated or lower (250):
DNMT1 PHACTR4 EP300 TRIM56 SLC16A6P1 FAM157A BPTF MYH10 FAM197Y3 ZNF532 EIF5B GLI2 ZC3H4 HNRNPA3P5 ZMYND8 SRRM2 AP000349.1 DST ZNF121 TET1 RP11-34P13.16 RNF168 SYNE2 NIPBL NOL4L
MGA GRIN2B NEB CTC-360G5.8 TRIP11 ZNF829 SCAF11 HUWE1 UPF1 RBM33 ARID1B PLEKHA5 VPS53 INSR AKAP12 YEATS2 SCARA5 GOLIM4 GCC2 MTR XRCC2 NCOR1 CRYBG3 RP11-114F3.5 RESF1
RREB1 ESF1 MREG PLEKHA6 ZNF397 CHD6 GJC1 PHF3 GPR139 TNPO2 GALNT17 GATAD2A PHIP UPF3B BCR CHD7 SMC4 ATAD5 SPTAN1 BAZ2B RP11-274B21.2 GNL3L ZNF90 ZNF609 ZNF724
WWP1 TTC28 MAML3 KMT2A AKAP9 PPP1R15B TCOF1 CYP2B7P METTL16 KMT2C ZKSCAN1 KMT2D CASP8AP2 AKR7A2P1 RP11-814E24.3 CEP350 RAD50 KIF14 LIN28A ICE1 SRRM1 BDP1 KAT6B BAZ1B ANKRD26
SDK2 RPS20P33 ARHGAP12 HCFC1 ARHGEF5 SPTBN1 ZNF480 GPATCH8 ZC3H13 JARID2 ADGRL1 STUM SH3D19 MIA3 PRRC2C AC005154.7 ARID1A DRAXIN CHD1 CUX1 LLNLF-173C4.1 FAM107A RP11-34P13.15 RIF1 ATF7IP
CNOT3 PDIA4 ESCO1 TBC1D8B SMC3 BOD1L1 FGFR1 ZSWIM1 RAPGEF2 CHD8 TCF20 SETD2 KIF20B BRCA2 PRDM2 AASS SETD5 REST ZNF813 AC002310.11 ADAMTS12 BAHCC1 EEA1 CNTRL JMJD1C
FHDC1 KIF21A TRERF1 RFC1 FAM193A SPATA13 SLC6A6 CREBBP HELZ2 KTN1 CCDC88A AFF1 NOTCH1 SNCAIP CEP170 IGF1R RERE TNRC6A THRAP3 ZNF462 LLNLF-173C4.2 TCAM1P HIP1 STARD8 UACA
PPP1R12A TNRC6B EIF3A FSIP2 RABGAP1 TUT7 UPF2 MYO9B PTPN13 GIGYF2 CENPF INO80 ROCK2 SPEN HNRNPUL2-BSCL2 AKAP13 IGSF10 DFFA TRAPPC8 ASPM PRR11 ARHGAP21 POLG RP11-723O4.3 TRPC5
GOLGA4 BRD4 ZFC3H1 AHDC1 ATRX IQGAP2 CORO2A PRR14L RP11-261C10.7 DCAF16 ZNF137P GOLGA3 LRP5 APC CEP290 EP400 SPINK9 SLC19A3 AP000349.2 RPL7L1 KMT2B GON4L VPS13A ARHGEF10 PPFIA1
AQP4 FYCO1 CCDC88C NCOR2 RSF1 KATNIP CHD2 ERCC6L2 PDP2 KNL1 FERP1 MACF1 TPR ANKRD11 ARHGEF18 CEP162 TUNAR HNRNPUL2 MDN1 EIF4G3 SHE CEP152 PRRC2B GJA5 PDZD2

Gene set: Polr3G Dependent Polya Smallrna GSE94696 1
Study: GSE94696
